Organism: Homo sapiens
Source: Enrichr library LINCS L1000 Chem Pert
Set type: genes differentially expressed after treatment with a drug or compound
Resource: https://clue.io/

Up-regulated or higher (57):
ADRA1A AOAH CCHCR1 ZPBP MAMLD1 FPGS DSG2 GBE1 CTAG2 XK OR7A5 HSPA1A LSM14A PPFIBP2 DGCR6L IPO9 CALM1 LSM5 PRR16 TAPBPL PMP22 COCH OLFML1 TGM1 PATJ
GABBR2 GYG2 NOLC1 IREB2 CEP76 HLA-DOA RAB11FIP2 LHCGR TMEM106C HNRNPA3 PGGT1B PPP2R5B NALF2 MNAT1 KCNS3 ITCH EPS8 IL16 IRF1 CYP2R1 NPBWR2 ARL6IP4 CNNM3 ARID4B MARS1
FBLN1 COPZ1 DUSP6 NPRL3 KCND3 SNAP25 C5

Down-regulated or lower (48):
- ING1 (inhibitor of growth family member 1)
- BEX4 (brain expressed X-linked 4)
- ZSCAN18 (zinc finger and SCAN domain containing 18)
- INF2 (inverted formin 2)
- EEF1D (eukaryotic translation elongation factor 1 delta)
- HRC (histidine rich calcium binding protein)
- CTNNA1 (catenin alpha 1)
- GINS3 (GINS complex subunit 3)
- DNAJC22 (DnaJ heat shock protein family (Hsp40) member C22)
- ZNF862 (zinc finger protein 862)
- TLR4 (toll like receptor 4)
- GAR1 (GAR1 ribonucleoprotein)
- FBXO38 (F-box protein 38)
- CENPC (centromere protein C)
- NOP14-AS1 (NOP14 antisense RNA 1)
- TMT1A (thiol methyltransferase 1A)
- CD320 (CD320 molecule)
- CEBPE (CCAAT enhancer binding protein epsilon)
- ZSCAN2 (zinc finger and SCAN domain containing 2)
- CYSLTR2 (cysteinyl leukotriene receptor 2)
- PAX8 (paired box 8)
- LAPTM4B (lysosomal protein transmembrane 4 beta)
- GPATCH8 (G-patch domain containing 8)
- EXOC7 (exocyst complex component 7)
- CIB2 (calcium and integrin binding family member 2)
- KIF18B (kinesin family member 18B)
- HFE (homeostatic iron regulator)
- DTNB (dystrobrevin beta)
- IGFBP1 (insulin like growth factor binding protein 1)
- EPHA7 (EPH receptor A7)
- CA3 (carbonic anhydrase 3)
- SLC27A3 (solute carrier family 27 member 3)
- PUM2 (pumilio RNA binding family member 2)
- COPB2 (coat protein complex I subunit beta 2)
- SCARB1 (scavenger receptor class B member 1)
- EML3 (EMAP like 3)
- IFRD2 (interferon related developmental regulator 2)
- SEC22B (SEC22 homolog B, vesicle trafficking protein)
- EIF4EBP1 (eukaryotic translation initiation factor 4E binding protein 1)
- ART3 (ADP-ribosyltransferase 3 (inactive))
- H3C11 (H3 clustered histone 11)
- KRT10 (keratin 10)
- GAA (alpha glucosidase)
- FAS (Fas cell surface death receptor)
- KLHL27 (kelch like family member 27)
- PVR (PVR cell adhesion molecule)
- BCL7A (BAF chromatin remodeling complex subunit BCL7A)
- TDRD3 (tudor domain containing 3)

Gene list: CPC019 HA1E 6H-BRD-K67519589-10.0
